BRD-A45498368_WYE-125132_HA1E_24_h_0.37_um
Homo sapiens, Harmonizome dataset LINCS L1000 CMAP Signatures of Differentially Expressed Genes for Small Molecules

Set type: small molecule perturbation
Association: gene-small molecule associations by differential expression of gene following small molecule perturbation
Measurement: gene expression by L1000 assay

Increased expression (113):
- 1060P11.3
- ABCA1 (ATP binding cassette subfamily A member 1)
- ADRB2 (adrenoceptor beta 2)
- AHCY (adenosylhomocysteinase)
- AHNAK2 (AHNAK nucleoprotein 2)
- ALDH1A3 (aldehyde dehydrogenase 1 family member A3)
- AMDHD2 (amidohydrolase domain containing 2)
- ANKRD36B (ankyrin repeat domain 36B)
- APLP2 (amyloid beta precursor like protein 2)
- CAMLG (calcium modulating ligand)
- CCDC85B (coiled-coil domain containing 85B)
- CCDC93 (CCC complex scaffolding subunit CCDC93)
- CCL5 (C-C motif chemokine ligand 5)
- CCNB1IP1 (cyclin B1 interacting protein 1)
- CCND1 (cyclin D1)
- CD44 (CD44 molecule (IN blood group))
- CDKN1A (cyclin dependent kinase inhibitor 1A)
- CEP57 (centrosomal protein 57)
- CHI3L1 (chitinase 3 like 1)
- CIRBP (cold inducible RNA binding protein)
- COL2A1 (collagen type II alpha 1 chain)
- CSNK2A2 (casein kinase 2 alpha 2)
- CTSK (cathepsin K)
- CXADR (CXADR cell adhesion molecule)
- CYBRD1 (cytochrome b reductase 1)
- DALRD3 (DALR anticodon binding domain containing 3)
- DKK1 (dickkopf Wnt signaling pathway inhibitor 1)
- DLG5 (discs large MAGUK scaffold protein 5)
- DMAC2L (distal membrane arm assembly component 2 like)
- DSP (desmoplakin)
- DUSP6 (dual specificity phosphatase 6)
- EDN1 (endothelin 1)
- EIF2S3 (eukaryotic translation initiation factor 2 subunit gamma)
- EIF3D (eukaryotic translation initiation factor 3 subunit D)
- EIF3F (eukaryotic translation initiation factor 3 subunit F)
- EIF3G (eukaryotic translation initiation factor 3 subunit G)
- EIF3H (eukaryotic translation initiation factor 3 subunit H)
- EIF3K (eukaryotic translation initiation factor 3 subunit K)
- EIF4B (eukaryotic translation initiation factor 4B)
- EIF5A (eukaryotic translation initiation factor 5A)
- ETHE1 (ETHE1 persulfide dioxygenase)
- EZH1 (enhancer of zeste 1 polycomb repressive complex 2 subunit)
- FCGBP (Fc gamma binding protein)
- FEZ1 (fasciculation and elongation protein zeta 1)
- FXR1 (FMR1 autosomal homolog 1)
- GOLGA8A (golgin A8 family member A)
- GPNMB (glycoprotein nmb)
- GPX4 (glutathione peroxidase 4)
- HDAC6 (histone deacetylase 6)
- HEBP1 (heme binding protein 1)
- HES1 (hes family bHLH transcription factor 1)
- HMGA1 (high mobility group AT-hook 1)
- HSD17B11 (hydroxysteroid 17-beta dehydrogenase 11)
- HSD17B2 (hydroxysteroid 17-beta dehydrogenase 2)
- IGBP1 (immunoglobulin binding protein 1)
- IMPDH2 (inosine monophosphate dehydrogenase 2)
- ITPR3 (inositol 1,4,5-trisphosphate receptor type 3)
- JADE2 (jade family PHD finger 2)
- KCNN4 (potassium calcium-activated channel subfamily N member 4)
- KRT20 (keratin 20)
- LETMD1 (LETM1 domain containing 1)
- LOC399491
- MAFF (MAF bZIP transcription factor F)
- MGAT4B (alpha-1,3-mannosyl-glycoprotein 4-beta-N-acetylglucosaminyltransferase B)
- MMP9 (matrix metallopeptidase 9)
- MTA1 (metastasis associated 1)
- MUTYH (mutY DNA glycosylase)
- MYC (MYC proto-oncogene, bHLH transcription factor)
- MZT2A (mitotic spindle organizing protein 2A)
- NAP1L1 (nucleosome assembly protein 1 like 1)
- NELL2 (neural EGFL like 2)
- NFIB (nuclear factor I B)
- NOP53 (NOP53 ribosome biogenesis factor)
- NSA2 (NSA2 ribosome biogenesis factor)
- NSUN5 (NOP2/Sun RNA methyltransferase 5)
- NSUN5P1 (NSUN5 pseudogene 1)
- NSUN5P2 (NSUN5 pseudogene 2)
- NT5E (5'-nucleotidase ecto)
- OGT (O-linked N-acetylglucosamine (GlcNAc) transferase)
- OPTN (optineurin)
- PABPC4 (poly(A) binding protein cytoplasmic 4)
- PGLS (6-phosphogluconolactonase)
- PHB2 (prohibitin 2)
- PILRB (paired immunoglobin like type 2 receptor beta)
- PKD1P1 (polycystin 1, transient receptor potential channel interacting pseudogene 1)
- PLAU (plasminogen activator, urokinase)
- PLXNA1 (plexin A1)
- PRKCSH (PRKCSH beta subunit of glucosidase II)
- PRKX (protein kinase cAMP-dependent X-linked catalytic subunit)
- QARS
- RELB (RELB proto-oncogene, NF-kB subunit)
- RFNG (RFNG O-fucosylpeptide 3-beta-N-acetylglucosaminyltransferase)
- RPL36 (ribosomal protein L36)
- RPS14P3 (ribosomal protein S14 pseudogene 3)
- SET (SET nuclear proto-oncogene)
- SLC25A6 (solute carrier family 25 member 6)
- SNHG32 (small nucleolar RNA host gene 32)
- SPATA20 (spermatogenesis associated 20)
- SPSB3 (splA/ryanodine receptor domain and SOCS box containing 3)
- SQSTM1 (sequestosome 1)
- ST13 (ST13 Hsp70 interacting protein)
- SULF1 (sulfatase 1)
- SWAP70 (switching B cell complex subunit SWAP70)
- SYNE2 (spectrin repeat containing nuclear envelope protein 2)
- TCEA2 (transcription elongation factor A2)
- TFPI2 (tissue factor pathway inhibitor 2)
- TGFB1I1 (transforming growth factor beta 1 induced transcript 1)
- TM4SF1 (transmembrane 4 L six family member 1)
- TMSB15A (thymosin beta 15A)
- UBXN1 (UBX domain protein 1)
- YPEL1 (yippee like 1)
- ZNF91 (zinc finger protein 91)
- ZSCAN18 (zinc finger and SCAN domain containing 18)

Decreased expression (138):
- RBX1 (ring-box 1)
- PLOD2 (procollagen-lysine,2-oxoglutarate 5-dioxygenase 2)
- ACAT2 (acetyl-CoA acetyltransferase 2)
- GARS1 (glycyl-tRNA synthetase 1)
- NAV3 (neuron navigator 3)
- ME1 (malic enzyme 1)
- MSMO1 (methylsterol monooxygenase 1)
- CCL2 (C-C motif chemokine ligand 2)
- EPHX1 (epoxide hydrolase 1)
- RPL37A (ribosomal protein L37a)
- SORD (sorbitol dehydrogenase)
- NHERF1 (NHERF family PDZ scaffold protein 1)
- AKR1C3 (aldo-keto reductase family 1 member C3)
- C7 (complement C7)
- COMMD8 (COMM domain containing 8)
- PSPH (phosphoserine phosphatase)
- COL1A1 (collagen type I alpha 1 chain)
- TNC (tenascin C)
- RAB11FIP1 (RAB11 family interacting protein 1)
- CD58 (CD58 molecule)
- CYP1B1 (cytochrome P450 family 1 subfamily B member 1)
- PYCR1 (pyrroline-5-carboxylate reductase 1)
- HSPA5 (heat shock protein family A (Hsp70) member 5)
- CYP51A1 (cytochrome P450 family 51 subfamily A member 1)
- ALB (albumin)
- EIF4EBP1 (eukaryotic translation initiation factor 4E binding protein 1)
- PDIA6 (protein disulfide isomerase family A member 6)
- OPN3 (opsin 3)
- DBI (diazepam binding inhibitor, acyl-CoA binding protein)
- PCOLCE2 (procollagen C-endopeptidase enhancer 2)
- HYOU1 (hypoxia up-regulated 1)
- INSIG1 (insulin induced gene 1)
- PSAT1 (phosphoserine aminotransferase 1)
- RDH11 (retinol dehydrogenase 11)
- SSR1 (signal sequence receptor subunit 1)
- TMT1A (thiol methyltransferase 1A)
- ARF4 (ARF GTPase 4)
- CLU (clusterin)
- SQLE (squalene epoxidase)
- ALDH1A1 (aldehyde dehydrogenase 1 family member A1)
- DEFB1 (defensin beta 1)
- TFRC (transferrin receptor)
- SDC2 (syndecan 2)
- DDIT4 (DNA damage inducible transcript 4)
- UCHL3 (ubiquitin C-terminal hydrolase L3)
- SC5D (sterol-C5-desaturase)
- IDI1 (isopentenyl-diphosphate delta isomerase 1)
- ADGRG1 (adhesion G protein-coupled receptor G1)
- FADS2 (fatty acid desaturase 2)
- DHCR24 (24-dehydrocholesterol reductase)
- PDIA3 (protein disulfide isomerase family A member 3)
- ENO1 (enolase 1)
- SEC24D (SEC24 homolog D, COPII component)
- PPP1R3C (protein phosphatase 1 regulatory subunit 3C)
- HMGCR (3-hydroxy-3-methylglutaryl-CoA reductase)
- DHCR7 (7-dehydrocholesterol reductase)
- PGK1 (phosphoglycerate kinase 1)
- NAT1 (N-acetyltransferase 1)
- PIR (pirin)
- MLEC (malectin)
- TSLIG3A (tRNA splicing ligase complex subunit 3A)
- LDLR (low density lipoprotein receptor)
- ALDH2 (aldehyde dehydrogenase 2 family member)
- ACKR3 (atypical chemokine receptor 3)
- MARS1 (methionyl-tRNA synthetase 1)
- SLC16A7 (solute carrier family 16 member 7)
- KDELR2 (KDEL endoplasmic reticulum protein retention receptor 2)
- FGG (fibrinogen gamma chain)
- NME1 (NME/NM23 nucleoside diphosphate kinase 1)
- CTSC (cathepsin C)
- ALDOC (aldolase, fructose-bisphosphate C)
- KDELR3 (KDEL endoplasmic reticulum protein retention receptor 3)
- IGFBP5 (insulin like growth factor binding protein 5)
- BAG2 (BAG cochaperone 2)
- ARG2 (arginase 2)
- HILPDA (hypoxia inducible lipid droplet associated)
- ITPR1 (inositol 1,4,5-trisphosphate receptor type 1)
- ADAM9 (ADAM metallopeptidase domain 9)
- ADI1 (acireductone dioxygenase 1)
- GCLM (glutamate-cysteine ligase modifier subunit)
- RBP1 (retinol binding protein 1)
- P4HA1 (prolyl 4-hydroxylase subunit alpha 1)
- AK4 (adenylate kinase 4)
- SRPRB (SRP receptor subunit beta)
- QPRT (quinolinate phosphoribosyltransferase)
- IGFBP2 (insulin like growth factor binding protein 2)
- MAGT1 (magnesium transporter 1)
- GBE1 (1,4-alpha-glucan branching enzyme 1)
- TXNDC9 (thioredoxin domain containing 9)
- SLC2A1 (solute carrier family 2 member 1)
- TARS1 (threonyl-tRNA synthetase 1)
- TIMM17A (translocase of inner mitochondrial membrane 17A)
- SELENOT (selenoprotein T)
- ASNS (asparagine synthetase (glutamine-hydrolyzing))
- TFF3 (trefoil factor 3)
- PHLDA2 (pleckstrin homology like domain family A member 2)
- PCP4 (Purkinje cell protein 4)
- PFKFB3 (6-phosphofructo-2-kinase/fructose-2,6-biphosphatase 3)
- PIK3R3 (phosphoinositide-3-kinase regulatory subunit 3)
- YARS1 (tyrosyl-tRNA synthetase 1)
- HMGCS1 (3-hydroxy-3-methylglutaryl-CoA synthase 1)
- GSTM3 (glutathione S-transferase mu 3)
- EGLN3 (egl-9 family hypoxia inducible factor 3)
- ACSL1 (acyl-CoA synthetase long chain family member 1)
- FKBP14 (FKBP prolyl isomerase 14)
- LRRC17 (leucine rich repeat containing 17)
- AQP3 (aquaporin 3 (Gill blood group))
- LSM1 (LSM1 homolog, mRNA degradation associated)
- PGM1 (phosphoglucomutase 1)
- HSPB8 (heat shock protein family B (small) member 8)
- ABAT (4-aminobutyrate aminotransferase)
- CYB5A (cytochrome b5 type A)
- LRRC59 (leucine rich repeat containing 59)
- NUP58 (nucleoporin 58)
- PKM (pyruvate kinase M1/2)
- PHGDH (phosphoglycerate dehydrogenase)
- XBP1 (X-box binding protein 1)
- P4HA2 (prolyl 4-hydroxylase subunit alpha 2)
- CYCS (cytochrome c, somatic)
- BNIP3 (BCL2 interacting protein 3)
- TBC1D4 (TBC1 domain family member 4)
- EPB41L3 (erythrocyte membrane protein band 4.1 like 3)
- AURKA (aurora kinase A)
- AMMECR1 (AMMECR nuclear protein 1)
- TSPAN13 (tetraspanin 13)
- COL5A1 (collagen type V alpha 1 chain)
- GSTA1 (glutathione S-transferase alpha 1)
- GPC3 (glypican 3)
- MAL (mal, T cell differentiation protein (MAL blood group))
- RHOB (ras homolog family member B)
- CRELD2 (CRELD disulfide isomerase 2)
- SCD (stearoyl-CoA desaturase)
- ANXA6 (annexin A6)
- ROBO1 (roundabout guidance receptor 1)
- SCARB1 (scavenger receptor class B member 1)
- MFAP4 (microfibril associated protein 4)
- SLC19A2 (solute carrier family 19 member 2)
- FOLR1 (folate receptor alpha)
